ANXA3
Homo sapiens, Harmonizome dataset LINCS L1000 CMAP CRISPR Knockout Consensus Signatures

annexin A3. This gene encodes a member of the annexin family. Members of this calcium-dependent phospholipid-binding protein family play a role in the regulation of cellular growth and in signal transduction pathways. This protein functions in the inhibition of phopholipase A2 and cleavage of inositol 1,2-cyclic phosphate to form inositol 1-phosphate. This protein may also play a role in anti-coagulation. [provided by RefSeq, Jul 2008] (NCBI Entrez Gene Database, 306)

Link: https://ncbi.nlm.nih.gov/gene/306
Set type: gene perturbation
Association: gene-gene associations by differential expression of gene A following perturbation of gene B
Measurement: gene expression by L1000 assay

Increased expression (250):
CXCL14, TNC, GRB7, CA12, TRAPPC3, ZNF395, CHN1, GPM6B, VAV3, CHI3L1, PDCD4, SLC3A1, PRPF4, XIC, RNF167, GPSM2, ZDHHC6, HMG20B, NFKBIE, LTF, PCOLCE, MMP12, DNAJC12, SH3YL1, ARSL,
RRM1, FAR2, SLC5A6, IMPDH2, HILPDA, CSRP2, NDRG1, MME, SLC4A1, SLC37A4, CCNF, GJA1, SIRT3, IDH2, PGAP3, SORD, SKP2, FZD5, SLC2A5, MAP7, EPHB2, CIAPIN1, PDZK1IP1, IMPA2, ZBTB18,
HSDL2, DAXX, REG1B, GATM, SLC6A8, FABP7, ALAD, FXYD2, ZW10, CHST2, REG3A, MAN1C1, HMGA1, DNPH1, RNPS1, MMP3, SMC1A, FTO, CFTR, TBC1D31, CBR3, DDAH1, PDE4B, CHPT1, IGFBP2,
S100A8, MARCHF8, DHRS11, PIN1, MCM6, RAB13, TMEM97, KCNN4, PRPF19, TDO2, CD248, POLD2, SRGN, LY75, LAPTM4B, TRAK2, CCNE2, TUBB2B, SAP18, ETFB, ADCY3, S100A9, PLIN3, ZNF451, PPP1R3C,
GOLIM4, GSTA4, MAMLD1, GLO1, HDHD3, H2AX, DLEU1, ECI2, CSTF2T, MAP3K5, FKBP14, BBOX1, REG1A, FBL, RLIG1, GBP2, PDGFRA, UBE2C, EIF3L, HOXC10, EPHB3, LMNB2, TCN1, SOX9, CHKB,
USP12P1, XPO7, BIN1, LAGE3, CTBP2, CNPY3, DEAF1, SEMA5A, NUP85, PLIN2, ACSL5, HSPA8, B3GNT1, ENGASE, LSM7, PLK1, BMERB1, PSIP1, DPYSL3, SF3A2, ENO1, MRPS18B, SMARCD2, GCAT, HLTF,
PDZD8, JADE3, ANPEP, TMX4, DAB2, ZFP36L2, EXPH5, PGAP2, UGT8, IGSF3, REPIN1, ACOT7, MPP1, LANCL1, PCDH9, CDH17, TSPO, DEFA6, KIF15, PPP2R1B, ALAS2, NCAPD3, CCDC47, RUNX1, PSD3,
RNF5, DIPK1A, RBM8A, FBXW2, LSM2, POLE2, NTS, KAZN, SIGIRR, ETHE1, RCN2, PTP4A2, SYBU, CSE1L, HSPA2, UBE3C, PTCH1, UBR7, POLR1D, CYP1B1, ELAVL1, FNBP1L, VIL1, CELP, DEFB1,
MLEC, ZNF146, DKC1, NAV2, LIG1, DPEP1, EXOSC4, PRDX2, CDC25B, POLE3, NNMT, TFR2, PBLD, MED22, ATP5F1D, DEPTOR, DNA2, ACTL6A, PRUNE2, RBM38, LARS1, BSPRY, PTPRZ1, RAPSN, FKBP9,
SET, ECPAS, AMACR, SHLD2, ACAA2, MCM2, BIRC5, TOP2A, KHSRP, SNRPD1, H1-0, FGFR2, CUTA, VARS1, KLF1, FRAT2, EPB42, MICALL1, GSTM2, ALDOB, ECT2, VGLL4, FGB, VKORC1, ASB13

Decreased expression (250):
KRT19, IFI27, BAMBI, S100P, DHRS2, AKR1C2, EIF1AY, RPS4Y1, BEX1, ISG15, PEG3, KRT8, TIMP3, ID1, CDKN1A, SERPINB2, THBS1, AKR1B10, ANXA3, TACSTD2, EIF5A, AGR2, GPX3, IRS1, TENT5A,
TAGLN, FABP4, CRIP1, MX1, COX17, IFI44L, ADH1B, DUSP5, MIR22HG, MT1E, EEF1A2, AMIGO2, KYNU, AKR1C1, ZFPM2, IARS2, CHST15, CCNA2, PEG10, TFPI2, TBC1D9, FGL2, KDM5D, HSPB8, PSCA,
MSLN, WSB1, HEBP2, LGALS13, ANXA5, EPHX1, CCN2, BST2, GOLGA8A, GNG11, CST3, FHL2, PLXNC1, ASPN, BMP2, PTP4A3, C7, SPTBN1, LYN, ORMDL2, ARHGAP29, SPARCL1, MAGED2, PLN, SLPI,
LMO3, GOLT1B, DDX3Y, ACKR3, PRKAR2B, RBMS1, CLU, CCL20, SLC38A2, MX2, PYCARD, FN1, MATN2, UGDH, DAAM1, TSPAN1, TNNT1, TSPYL5, SOX11, GLIPR1, FXYD6, S100A4, JCHAIN, AKAP12, PTPRN2,
CES1, HPSE, DMTF1, OAS2, SLCO3A1, OAS1, ADI1, BTG2, INPP1, CTSC, TM4SF1, RELN, CTSH, DDX21, JAG1, ATF3, ETNK1, UCHL1, NPY1R, SERPINB8, CLGN, IL1R2, COL2A1, LRRFIP1, SLC2A10,
CMAHP, TSPAN7, ALDH3A1, RTN2, PLXNA2, MEG3, FHL1, SMPX, PMAIP1, DUSP6, DNAJA3, ADAMTSL3, SSPN, ALCAM, RAB38, CYCS, CXCL2, CUX1, RSAD2, LGALS3BP, ADRB2, DYNLL1, ATP6V1C1, LGALS3, GDPD3,
PXDN, POLR2D, ISG20, FRZB, THBS4, FRY, P2RY14, IFI6, KRT23, EMP2, HSD17B2, IER5, IL6, PHACTR2, PIP4K2C, SCAF4, CLIC5, KLF4, MGLL, GTF2H2B, ACD, CA3, IGFBP5, LY6E, RGS5,
EIF5, TDRD7, TGFBR3, PPFIBP1, ALDH1A1, NAP1L2, SLC38A1, DCLK1, GCH1, IRF7, DMXL2, OGN, SELENOT, TOR1A, FGF13, ARPC1B, PPP1R15A, FOSB, ATP2B4, TMEM126B, MAP1LC3B, PLK2, IFNGR1, LDOC1, SLC27A3,
CAB39, USP9Y, TNNC1, GULP1, FUT8, VAMP8, KLF2, MFAP5, OLFM1, STAT6, ZBTB35, PDGFRL, PLEKHM1, CAV1, TRIM22, VPS35, GTPBP8, CGRRF1, SAT1, MDM2, KCNB1, ESR1, ADIPOQ, NDN, NAMPT,
KLF6, GFRA1, NKX2-1, TMEM70, POLDIP2, ARPC5, MYC, TAF9, PDXK, GREB1, RIMS2, SMAD7, GLA, IFRD1, YWHAB, ALDH3A2, NCAM1, STK10, SNAP25, ATP1B3, GKN1, POU2AF1, MAP3K8, COL4A6, MS4A12
